Set: ALOX15B
Species: Homo sapiens
Database: Harmonizome dataset LINCS L1000 CMAP CRISPR Knockout Consensus Signatures
Description: arachidonate 15-lipoxygenase, type B. This gene encodes a member of the lipoxygenase family of structurally related nonheme iron dioxygenases involved in the production of fatty acid hydroperoxides. The encoded protein converts arachidonic acid exclusively to 15S-hydroperoxyeicosatetraenoic acid, while metabolizing linoleic acid less effectively. This gene is located in a cluster of related genes and a pseudogene that spans approximately 100 kilobases on the short arm of chromosome 17. Alternatively spliced transcript variants encoding different isoforms have been described. [provided by RefSeq, Jul 2008] (NCBI Entrez Gene Database, 247)
Link: https://ncbi.nlm.nih.gov/gene/247
Set type: gene perturbation
Association: gene-gene associations by differential expression of gene A following perturbation of gene B
Measurement: gene expression by L1000 assay

Increased expression (250):
RPS4Y1, SFRP1, PCP4, NR2F1, MGP, CDC45, C7, PDGFC, KIF20A, EPS8, IGFBP5, DPYSL3, BCHE, DES, ARL6IP1, NUPR1, CTNNAL1, LSM5, CRYBG1, NMU, CNN1, BEX1, PEG3, TNS1, SLC43A3,
SERPIND1, HMGB2, DPY19L1, ZFPM2, SPARC, AKR7A2, CCL19, PLN, KLHL23, DPYD, KANK2, COL6A1, COL6A2, MT1E, NIBAN1, CAB39, NSDHL, AGPAT5, ZW10, ADI1, PDLIM3, CEP170, ALDH1A2, MYH11, SORBS1,
NUSAP1, ACAT1, A2M, LOXL1, TMX4, ASPH, GGA1, SHCBP1, KCND3, BNIP3, BCAP31, PDGFRL, SEC23A, CDH2, HSD11B1, ATP6V0E2, GPM6A, SPC25, SRPX, NETO2, PRUNE2, NCAPD3, TBC1D9B, TNC, COL14A1,
ACTG2, CHRDL1, COL6A3, DCLK1, SEPTIN7, TMSB15A, SMC5, C1S, TIMP3, CHN2, SCG5, RAMP1, PRKAR2B, NOVA1, SEMA3C, MAOB, ZBTB18, SYNM, ATP13A3, TOX3, PRKACB, C1R, COL1A2, LGALS1, POGLUT2,
PRC1, DLK1, OIP5, ADAM9, SOCS5, ELK3, MAOA, PCLO, CCNA2, ADH1B, GGCT, SPARCL1, CETN2, GREB1, ARHGAP29, ZCCHC24, CDKN2C, SNAP25, SH3BGRL, SGCE, RAD51AP1, HSD17B6, EFR3A, EIF1AY, GUSBP3,
SOBP, ICMT, LAMA2, PCOLCE2, WWTR1, FAM13B, CPE, NPY, CENPM, HMGB3, STEAP3, ARHGAP6, CEP15, CYP2A6, PRKCB, CDO1, HHEX, FAM216A, SUCLG2, CBS, FBXO5, NBEA, TRIP13, TEX30, HPRT1,
DMD, CDC25C, WT1, CADPS2, CD99, TSEN2, RTN1, SLIT2, MEIS1, RPS6KA2, GNG11, FAM3C, RNPS1, COL15A1, DEGS1, FANCI, HMGB1, TMEM158, ATP2A2, IRAK1, SLC25A13, SEC61G, HADHA, AVL9, LARS1,
LMOD1, LCP1, AXL, MACF1, MLF1, PPP1R3C, NFIB, SLC75A1, AMPH, GLB1L2, ATF1, FOXF1, ZBTB20, UBL4A, EPHA3, MFAP4, SACS, ASF1B, PPP1R14B, ARID4A, DPT, WDR76, LRIG1, MT1F, RTN3,
DCXR, RAD51C, ELOVL2, UAP1, PHTF2, APLP2, DMBT1, MAD2L1, ITIH3, MT1G, TSPAN7, ATP2B1, CPB2, RANBP1, ANP32E, SHLD2, TRHDE, KCNE4, HMMR, IRS1, PPP3CA, PITX3, SEMA4C, IGF1, IVD,
GBE1, LPP, NPM3, SMARCA1, NSD2, SSH1, SEC63, OSMR, RAPSN, PTP4A2, HAMP, PDIA3, ERLIN1, BRCA1, ING3, IARS2, NCAPH, RMI1, TUBGCP3, CEP55, ITIH2, NR3C1, DAP, ABCC4, HS3ST3A1

Decreased expression (250):
S100A8 ADM LTF GJA1 XIC KRT6A IFITM1 H2AC6 S100A9 KRT14 HSPA1A S100P DSP KRT17 CDKN1A CSTA SERPINB5 SIK1 HSPA6 ABLIM1 CLIC3 KRT5 S100A12 KRT16 EPS8L2
HSPA2 CLTB PERP KLF4 ANXA3 IL32 CXCL8 ISG20 DENND1B H2BC5 PAK1 SLPI PGGHG TNFSF10 DAPK1 SIRT3 CASP10 PFKFB3 NDRG1 PPBP F2RL1 IFI27 AQP3 GPRC5A CRABP1
CRYAB TACSTD2 CEACAM1 KRT23 PKP1 KRT6B MAP7 PI3 PCNA TPD52L1 OPTN EZR DSG3 CEACAM6 PYCARD OXA1L KRT81 SPRR1B IER5 GADD45A JUP SERPINB1 CA2 HMOX1 SLC7A7
AKR1C3 MMP12 CTSV HTATIP2 ATF3 RNH1 LPAR6 TRIP6 ALDH2 ZFP36L2 DMTF1 TRIM29 STX3 NOTCH1 SLC2A5 KLF5 SPRR3 SPINT2 NCF2 GCH1 NEU1 SCGB1D2 KRT13 IL1RN CDH17
TUBB2A PPP1R15A KRT15 NEBL SIRPA NPC1 DNAJB6 H2BC12 HSPB1 GPX2 GALNT3 CD55 DNAJB1 KDM7A FMO1 IRF1 SLC2A1 CA12 HBEGF DNAJB9 INAVA FXYD3 NEDD9 ZNF195 UPK1B
ENAH AOC1 MAST4 MCM2 EGR1 CLNS1A CLEC2B CDA TALDO1 PPFIBP2 BMP2 CLDN7 EDNRB MLLT3 SAT1 CHST15 PTHLH SPRR1A PDZK1IP1 PF4 HEPH PODXL FOSL2 H2BC9 SCGB2A2
LYPD3 IRF7 EVI2A RSAD2 ALOX5AP KLF6 PELI1 KDM5B RIGI PDLIM1 EIF3F HSPH1 ARID5B DSC2 DLX5 ELF3 SERPINH1 CSTB PLBD1 CLCA2 MFAP2 APOBEC3A RAB11FIP1 SAMD9 LCN2
ASNS GZMA KLK10 YTHDF1 MAFB ZC3HAV1 PLIN2 PGF TRIM22 BMP7 DNAJA1 TIPARP USH1C LYRM4 ADAM10 ZC3H12A PIP5K1B METTL9 TARBP1 PUF60 GBP1 IL2RG ID3 MAP4K4 CNDP2
SERPINB9 MZB1 CRCT1 VAMP8 C1GALT1 MAF SWAP70 BPGM DHRS7 LGALSL SLC7A5 TTC39A TRIB3 CASP7 FA2H S100A11 MUC13 GBP2 SEMA4D FGFR3 ECM1 KBTBD11 GCNT3 COX7A2L JMJD6
MVP TNFAIP2 CDKN1C MFAP3L USP6NL SMAGP CDK18 GDI2 OPHN1 VIL1 IVL NHERF1 TPP1 YWHAE ASS1 TUBB2B RGCC RAB9A NSFL1C CBX4 CEACAM5 RIC8A ITM2C MCL1 KCNJ15
